Set: CPC005 A375 24H-dihydroergocristine mesylate-10.0
Species: Homo sapiens
Database: Enrichr library LINCS L1000 Chem Pert
Set type: genes differentially expressed after treatment with a drug or compound
Resource: https://clue.io/

Up-regulated or higher (95):
CIB2, CCHCR1, TRIM2, MSH6, CHRDL1, CD7, CAPRIN1, NOTCH1, DLGAP1, ATP8B2, BATF, NR3C1, TENT4A, AMT, DNAJC9, CACYBP, PTGER4, IGF1R, COPS7B, DKFZP434A062, LMF2, GHR, AKR1C3, CHMP2B, GPR12,
AMZ2, ABI2, ARHGAP28, FAM135A, CCDC33, CLCN7, HFE, AKR1C2, NRG1, GNAI2, GMNN, OGFOD2, CRISP1, IDH2, BCKDHB, ARID4B, EPPK1, STK10, CIAPIN1, BTF3P11, CDK2, CLPX, DNMT3L, DLGAP4, TDRD3,
CR2, CHRND, TIMCC, TMEM106C, AMOT, PRKCI, CBFA2T2, FGA, ABL1, GRAMD2B, CDKN1B, SMC1A, TGM2, CFAP45, AGPAT4, HNRNPUL2, EPRS1, KIF22, DEFB1, MTCL1, CA12, ANK2, CEP135, NALF2, CDC20,
ASPH, BRCA2, CDK2AP1, ACBD3, TMEM258, NAXD, CLTA, CIZ1, FAM149B1, TCP10L, ARTN, FOXM1, AGL, DENR, COL1A1, ALDH18A1, CTSE, DSG2, EP400, ANAPC5

Down-regulated or lower (25):
UTP25, CA5BP1, CDC6, CDKN2A, IFFO1, APOA1, BLK, EED, AURKA, C11orf71, CTBP2, CHRNA4, BICC1, PIGB, TACC2, ZNF862, DUSP7, CST8, ARHGAP35, ASF1A, WASHC3, BCLAF1, ASS1, FKBP1A, ATG3
